Gene list: CVF-SUMO-13
Species: Homo sapiens
Database: Enrichr library LINCS L1000 Chem Pert Consensus Sigs
Set type: genes differentially expressed after treatment with a drug or compound
Resource: https://maayanlab.cloud/sigcom-lincs/#/Download

Up-regulated or higher (247):
DSC3, ULK1, PTX3, KDM5D, DDX3Y, CRISP3, MTHFD2, VCAM1, SPRR1A, PKM, TCF4, GPX2, CD9, TXN, PFKL, SHB, SLC22A1, AKR1C3, IMPA2, HSPD1, FCHO1, HSD17B2, CLU, SLPI, KRT13,
FCGRT, JMJD6, PPP1R15A, KRT6B, S100A12, C2CD2, PTPN1, IFNGR2, TYMP, GNE, PSMB8, CCND3, TRIM29, SH3TC1, TACC2, SIK1, TDO2, SLC3A1, MYO1E, PLBD1, NQO2, MARK1, ABHD4, UCHL1, SERPINB3,
TMEM268, HOXC10, SLC1A5, CALML3, METTL8, CTSA, DNAJA1, GNA15, EPN2, PCOLCE2, PITX1, EPHX1, TSKU, SLCO4A1, JCHAIN, PPP2R3C, FOXF2, SPRR2B, GABRE, PRSS3, KRT14, ZNF586, LY6D, SUPV3L1, G6PD,
SH2B3, JUN, GAPDH, ERG, CBR1, PIR, S100A9, SERPINH1, FSD1, SLC48A1, SLC7A8, NKX3-1, SLC7A11, KRT5, PERP, PRTN3, NAGK, PCK2, RXRA, DUSP5, PTK7, CSTA, PI3, DEFB1, KEAP1,
MAP7, PDE2A, SLC38A1, ECM1, GABPB1, STC2, MTCL1, FABP5, KAZN, MCM5, APOBEC3A, AKR1C1, CIAPIN1, DUSP1, TRIB3, PLPP3, CLIC4, COL7A1, MINK1, MUC5B, SERPINB2, NDRG1, PKP1, LYPD3, ADM,
ALDH3A1, PEMT, TNFAIP6, SPRY2, BLNK, TMEM97, GCLM, EIF1AY, PMAIP1, NQO1, S100A2, SLC2A1, RHCG, DDIT4, DUSP7, CBR3, HMOX1, FTH1, GADD45A, ZNF750, KLF4, PROM1, HPCAL1, WNT5A, UPP1,
HK2, IL1RN, ENO1, TMPRSS11D, SMAGP, HSPA6, SLC2A3, MFSD12, MUC4, HSPA8, CTPS1, TSPO, REXO2, DUSP2, AKR1C2, UGDH, FOSL1, ODC1, S100A8, HSPH1, SFN, AUTS2, DOCK10, KRT17, SLC6A8,
RBP4, PENK, SPRR1B, EIF4EBP1, UBE3C, SLC5A6, NPC1, MNDA, PHGDH, NR2F6, VPS26A, CEBPA, DSG3, RPS4Y1, BAG3, PELI1, PDGFRA, KRT1, ASXL2, SOWAHC, TALDO1, DPYD, IL13RA2, AZU1, CEACAM6,
S100A7, TXNRD1, SERTAD2, MMP3, BRCA1, ENG, CEP57, SQSTM1, KRT16, NETO2, VPS72, KLK13, SPRR3, ATP11B, APBB2, LAD1, GLS2, SERPINB4, PGD, CDKN1A, AOPEP, KRT6A, TP63, FZD10, AQP3,
NOTCH1, HSPA1A, CNPY3, ACKR3, GSTA1, INHBE, PRR5, CHIC2, DNAJB1, FGFR3, CBS, GEM, KIAA0930, ELANE, CLCA2, SPINK5, AKR1B10, ERLIN1, TRIB1, FKBP11, TTLL12, TNFRSF1A

Down-regulated or lower (244):
PCP4, PLA2G2D, EIF4G1, ANOS1, SORD, SOSTDC1, NR2F2, PEX2, FBXL2, PIP, FGD6, CRIP2, KCNJ16, ITK, HLA-DQA1, PDGFD, UBR5, ALOX15B, PITPNC1, GPRC5A, KRT19, ITM2A, ZBED2, MAGEH1, RGS13,
ANXA3, PLN, ADAMTS5, CP, RHOBTB3, NRN1, DCPH1, CTNNB1, MAP3K7CL, SSR3, HOXA5, SPARC, QPCT, CFB, SKAP2, RARRES1, ARHGAP29, PDLIM3, DHCR24, PLEKHB1, PUF60, IQCK, CCN1, ZFPM2, CHRDL1,
ZMAT3, IFIT1, MOAP1, GADD45B, ASPH, TRIB2, AZGP1, NIPSNAP2, CDK7, FILIP1L, SRPX, EEF1A2, IDI1, ASPN, GSPT2, SPARCL1, CTNND2, SERINC1, GATA3, FAM107A, TGFBR3, EDNRB, THBS4, RGS10, GPX3,
CCN2, LMO3, LRRC17, SLC25A4, ZNF652, TNNT1, TIMM9, TCEAL2, DES, SLC16A4, CTSH, MAGED1, SAMD4A, CSGALNACT1, IFITM2, FUCA1, TGM2, RNF139, COL21A1, CA8, FARP1, LUM, PDGFC, ACTG2, STARD13,
LIPG, TNIK, SERPINA3, PLA2G7, C3, PDK4, UCP2, CFI, ID4, OGN, LRRN3, SAT1, EFEMP2, ACSF2, COG2, SELENOT, RAMP3, SALL2, GPRC5B, GATM, LMO2, SPOCK2, ISG15, BCHE, NCAM1,
ADH1B, TFRC, CASP2, CTTN, IL33, FGF9, NDUFA5, SORBS1, BEX4, CD3D, ABAT, ARMCX1, PLAAT3, CILP, GIMAP5, HEY2, SPINT2, CD81, FHL2, SEMA3A, COL1A2, OXTR, DEPTOR, PALLD, AOX1,
PLAAT4, TFPI2, TIMP3, DPYSL3, ZHX2, MXRA5, TNFSF10, ACAA1, REG1A, RELN, DMD, NCALD, MAGT1, EMCN, DNAJC12, LXN, EPCAM, TSPYL5, PIK3IP1, CPE, MS4A1, FABP7, NEDD9, ARHGAP6, MARCKSL1,
POLG2, PLAT, ARHGDIB, PTGER3, IMPA1, CHL1, LEF1, SLC35G2, SGCB, SH3BGRL, CALCA, SCG2, CCK, VWA5A, ADAMDEC1, PCTP, CIRBP, HSF2, CYFIP2, WWTR1, PRKCH, AKAP12, GYPC, ALDH9A1, KRT7,
SYBU, EPB41L3, WFDC2, KCTD14, FABP4, SCNN1A, COL3A1, SEMA3B, MRPL15, RBP1, NPIPB3, CHD7, ARPP19, ARMCX2, RFC2, SERPINB9, TMEM100, MGP, IFITM3, ASCL1, LGALS1, ALDH1A1, TSPAN7, AP1S2, CLDN3,
SOX4, GBP1, MLXIP, TMEM135, DPP8, SLC4A4, TRAM1, IFITM1, TMEM255A, CAV1, ARMCX6, BIK, TM7SF2, POSTN, ATP6V1D, REG3A, IQGAP2, IGFBP5, ARHGEF3
